Organism: Homo sapiens
Source: Harmonizome dataset Carcinogenome Chemical Perturbation Carcinogenicity Signatures
Set type: small molecule perturbation
Association: gene-small molecule perturbation associations by differential expression of gene following small molecule perturbation
Measurement: gene expression by L1000 assay

Increased expression (1000):
GHR, HSPA1A, SHB, SLC27A3, UBQLN2, TIMP2, EML3, UBE2L6, TRAPPC6A, CYCS, RFNG, CAPN1, CBR1, EGR1, DNMT3A, DDIT4, BAG3, NOTCH1, FOS, SQOR, BZW2, LOXL1, NR1H2, MSRA, IGFBP3,
SOX2, PTK2B, ARL4C, TERT, FCHO1, FUT1, PIK3CA, PPP1R13B, ALAS1, CEBPD, IFNAR1, STIMATE, CIAO3, ZBTB3, MAMLD1, IL1B, JUN, PRR15L, ATP11B, CCL2, HSPA1B, MUC1, RTN2, SPATA7, CYB561,
EDN1, PRKCQ, TRIM13, CAMK1D, PTGS2, SCRN1, PTK2, GSTZ1, IER5, TIMM22, BPHL, TSC22D3, ICAM5, PTPN1, SH3BP5, PTPRK, RAI14, CERT1, SOCS2, LYN, CHAC1, CTSD, SNX7, PAF1, KIAA1614,
ISYNA1, THSD4, ST3GAL5, GAS6, JAG2, PIK3R5, RHBDF1, GFOD1, KERA, ATF3, GADD45B, VAV3, RAC2, CAB39L, ABCC5, KIF26B, POLM, RASA2, MMP2, P4HTM, LPAR2, SORBS3, FAIM, MOCS1, H2BC3,
NPDC1, SSTR4, HSPA6, AJAP1, DCAF4, ACVR2B, TBXA2R, TNFAIP8L2-SCNM1, ARMCX5-GPRASP2, CBR3, ETS1, SPINT1, EML1, E4F1, BUB1B, TAF13, MSLN, SLC9A2, H2BC21, ZNF34, NR5A1, GHRH, MMP24OS, LHX3, TRIM2,
EPS8L1, ZKSCAN4, CYSLTR1, ZNF331, PLA2G4A, SIGLEC9, DNAJB1, ZFP36, HYOU1, FEZF2, HCN4, MAGIX, RTL8A, GPR63, PPP2R5E, RASAL1, ZNF250, MACO1, GRIN2A, SBDS, RIPK4, TGFB3, CFLAR, CLDN14, PRDM14,
KIFBP, CRIP2, CD9, CACNB3, EPHA3, SLC9A3, IFT54, B3GALT4, ZBTB48, POU4F3, PEDS1, BARX1, GPATCH2L, CXCL2, PARP6, TENT4A, DOT1L, AANAT, MN1, CTBP2, NEUROG2, OMP, APOL5, MAP7, PDE6H,
RB1, PHF1, CSNK1E, ADH1A, LTBP4, KMT2D, ETV3, PRKAG2, ARSA, NVL, FGF18, TES, CRYBB1, SCRT1, CYRIA, S1PR5, DDX42, SLCO3A1, NR3C1, H1-5, CRYBA2, SLC2A11, SLC6A12, RUSC2, FOLR3,
SUPV3L1, PRRG3, PLA2G2F, LIN37, RCBTB2, CPLANE1, DAGLA, GNAT1, PNKP, GPR50, EPHA7, ITFG1, GNRH1, CCRL2, FSCN2, LRIT1, ARHGAP8, PDE12, APOBR, ELMO3, MINDY1, PRSS16, NFKBIE, SERTAD3, PTMS,
HCRTR1, EHD2, EMC10, DYRK3, PMM2, PCLO, E2F2, MBTD1, TICAM1, ADAM11, MLLT11, TRHDE, ST8SIA3, FAAP20, H2BC6, CRYBA4, NMBR, PPP1R2C, DENND3, CCNA1, DFFA, BAMBI, ZNF221, DNAJB5, DGKB,
TCF7L1, VAV1, TSPAN2, KCNK5, FZD1, PCK1, GPER1, GALR2, ARHGAP22, DUSP8, GUCY2F, SORCS3, ZNF749, YIPF3, MEST, ZNF345, GABRR1, JPH3, PTPRN, CHRM2, RHBDL1, PRKG1, GRB7, GPALPP1, HPSE,
TJP3, STX4, TNNT1, PLGLB2, SLC27A6, ATP2A3, FRMPD4, TBX5, FGF8, MCHR1, SYNDIG1, RCVRN, ALDH7A1, GSC2, ZFR2, ZNF141, HOXA2, ROBO3, BMP10, CAPN9, SLC16A2, PCDHGA11, RNF115, TULP3, ATP8B3,
IMPG1, RXFP3, OR10H3, TREH, CHRFAM7A, ADRA1B, GDF3, SMIM40, AP3B2, ZNF440, CHST4, WDR91, KCNH6, PRKCI, JHY, DENND1B, NMUR1, ITIH1, NXPH3, PPP6R2, AMELY, DGKA, NMRK1, HABP2, GJA3,
SLC19A3, TESK1, CAPN11, P2RY4, UTF1, NEUROG3, HERC6, C5AR2, RGL2, HESX1, PLP2, EDN2, POU6F2, ATP6V1E1, ICAM4, TULP2, ZNF549, ADAM2, GRID2, TRPM2, CSRNP2, PCDHA2, PITPNM3, RIPK1, H3C7,
ARMCX1, FGFR2, GREM1, KCNA1, FRMD4A, KIAA0408, TCP11, AIPL1, GPR85, CASS4, CAMKV, NDST3, HDAC9, H2BC17, TEX13A, SCN8A, LIN28A, EXO5, NALF1, H2BC15, GPC1, HEBP1, NACAD, FAABTP, DDAH2,
INA, VTCN1, KIF24, HOXD12, GHSR, RNF25, TACR3, H2AJ, H1-2, ADIRF, PSORS1C1, BLZF1, WNT7A, ZNF74, KANSL1L, GLRA3, PRKCH, TEX12, HSFX2, GPR27, TEF, NOP53, AIFM2, PRDM12, MYOF,
PCDHB8, ZSCAN9, TRPM4, CLDN3, KCNB2, CHRNB4, PPEF1, PDE6C, ANO2, FOXD3, SART1, GNAT2, TRABD, TAS2R10, ANGPTL3, OR2C1, PARP11, PI4KA, CLDN7, APBB3, TDRKH, NAB1, GUCY1A2, P2RX6, RING1,
CDADC1, SIGLEC6, MLLT1, GJA9, TSKS, BAX, ANKRD6, DHRS12, OR1A2, ADGRG1, NTRK1, PFKFB3, KCND1, FETUB, CD300A, ZNF257, OLFML2A, STK10, GPR173, CNOT3, CACNA1C, BAK1, DNAJC17, HOXA3, USP53,
GJA5, CALHM2, PLEKHG3, OPN1MW3, PCDHGA1, NOL3, HIC1, CACNA1E, MAGEC3, CACNA1F, TP53BP2, GYS2, NPHP1, OPLAH, PTPRD, GBX2, IGFBP5, DUSP11, RPS6KA6, NTN1, DTX2, THBS3, TEAD3, ZNF362, PRODH,
PITPNC1, TRHR, CDC42EP3, SIRPA, ZNF467, ZBTB7C, TLX2, SPATA17, BRDT, DOC2A, IMPG2, LGALS12, PTTG2, GADD45A, ST18, CHD6, MAPK11, SCN3A, DKK3, CDC45, PAPOLB, GABRB3, SOX3, H2BC4, LMF2,
B3GALT5, GABRQ, GPRASP1, TIGD6, SOX14, MOB3B, PTPN6, UCP1, ATXN3L, PRDM9, ZNF423, HOXB8, MTMR11, SST, MAPK7, H2AC11, H2AC7, H2BC14, NPBWR2, TRPC5, VGLL1, DYNC1LI2, JADE2, LMX1B, MLNR,
PACS1, H2AP, GDF10, USH2A, AKAP5, TNP2, TULP1, RNF17, AMH, MYO16, TCIRG1, CPSF4, ZNF471, LOC128966586, CORO1A, DDA1, ZNF682, SCARF1, ENTREP2, UFD1, CRLF2, MYBL1, H1-3, PID1, DUSP4,
MC3R, ARC, TAS2R3, NPVF, HYI, LRRC3, CALCR, A4GNT, NTNG2, BCO1, TOX, SMPDL3B, FBXO24, INSIG1, IFNA8, KLRF1, OTUB1, SLC7A10, IQSEC2, TBC1D8B, EPYC, PLCH2, ESS2, GPR75, CDKL5,
ROGDI, ZNF12, ZNF155, NHERF4, SNAP29, WNT7B, SDC1, ARHGAP28, SYN3, DRD2, GLT8D2, PHF20L1, KHDC1L, ZNF225, CYP2C8, ITGA8, PKD2L2, ZNF780B, OVOL1, KCNS3, TP73, WRNIP1, H1-4, TRIM45, ASS1,
FICD, POU1F1, MED9, TRIM49B, PXMP4, IFT140, NABP1, NANOG, EPHB1, REL, RBM41, RIMS1, CAMSAP2, SPICE1, RFPL1, SMNDC1, TDRD12, COQ8B, VENTX, ANXA1, SYP, PTPRU, FOXH1, IL1R1, RHEX,
IL36R, GPR68, PLCB3, GPRC5D, PDE6A, NPAP1, SLC6A3, MEF2C, MAN2C1, PAX1, TRO, TAF1C, CCDC144A, NFKBIL1, NUDT9, H4C7, RASA3, LPA, KLHL1, LBX1, MAFF, PLAU, TTC22, GTPBP10, FTCD,
GNL1, SHH, BLK, PLEKHH3, ZNF132, EPN2, FKBPL, HTR7, TRPC7, SEMA3D, GABRA4, MMP25, EFNA2, PLAAT2, NHERF2, WDR46, HTR3B, CAV1, LEFTY1, PCDHA3, THRB, SCG5, ZBED8, HCFC1R1, SPAM1,
CRYGA, ARPIN-AP3S2, CTNND1, WNT6, SPSB3, EID1, CETN1, PTGER1, KCNE1, H2AC4, SGSM3, VSX1, VHL, ARHGEF9, NIPSNAP3B, ZNF557, TEX30, MSI1, ATP6V1B1, H2BC12, ACVRL1, BFSP1, CABP2, SKIL, ZNF235,
CABP1, DCUN1D4, WNT11, ZFP2, CYP26A1, MUC16, SERPINB2, TRPC6, RBPMS, MMAB, GRIK4, EPB41L4A, IRGC, OPRD1, TFAP2A, MMP15, CYP17A1, CUEDC1, DOP1B, OLFML3, FOXB1, AGPAT2, PROCR, RAB21, DNMT3L,
BAD, NAB2, ANXA9, FCN2, SLC1A7, GCNT4, LDOC1, H3-4, DMTF1, CRABP1, GSDMB, TRIM36, PRAMEF13, PLXNB2, RAB11FIP2, AHNAK2, TPH1, RRAS, STARD5, PSMC5, SLC10A1, TUFT1, LTC4S, CNOT4, CALM3,
RBFOX2, IFNA5, LRRK1, PPM1E, ZNF654, SLC22A13, CCKAR, ACTL8, XCR1, RALA, CA7, AMOTL2, SEPTIN5, ZNF354A, CNTN5, DBF4B, INSL6, IL12B, WNT2B, GK2, NPY4R2, GUCY1A1, CCDC121, MUS81, THOC6,
AP4E1, PARP8, HS3ST3A1, PRKX, SCN2A, TAPT1, AUTS2, COL8A2, GJB5, DNAJC28, P2RX3, OR3A2, CELSR1, DENND2D, BNC1, KIRREL1, TMEM143, SYNJ2BP, PTPRC, MTFR1, RAD21L1, ERC2, GC, SNTG2, PALM,
CIRSR, FBLN2, ZNF234, PMAIP1, VAMP1, TRMT2A, MEAK7, RPL39L, LOC114841035, CYP2E1, CD200R1, MYLIP, ZNF613, AFM, MRTFA, KCNJ5, MYO5A, SLC22A2, DAZL, GNGT1, EMSY, ARHGAP25, CCL7, ACR, NANOS3,
PURG, BTG3, ZMYM5, RASSF9, H2BC9, FGD1, EPHA5, CCDC57, ASCL2, OR2J3, CRHR2, PDE9A, BHMT, TSSK2, SCIN, ITM2B, FGF5, HRK, ZNF136, CDH6, ADH1B, TMSB15C, H2AC19, VRTN, GCM2,
KDM6B, MTCH1, TOP6BL, COLEC10, RIC3, PAX4, SOX21, PLA2R1, NCAPH2, OGDH, SPIDR, EXT1, CLIP3, SCN3B, SLC35A1, KRTAP2-3, ZNF701, SH2D3A, MAP3K11, MAP3K7, CPA2, SLC34A1, KCNA10, TCEA2, OR10J1,
GPR25, GABRA5, HES2, ACVR2A, GABARAPL1, TDRD3, VEGFA, MECOM, PRAMEF12, TRIM46, SOX18, CCNB1, LIMK2, ZNF81, ZNF157, LNPEP, NHLH2, HAO1, FAM110A, NCS1, LINC02210-CRHR1, SMAD6, LGALS13, RGS17, GBA3,
DDX43, OR2W1, PELI1, ZNF415, ZNF500, CXCR4, PPL, AGPAT4, HSF1, STEEP1, DRD3, ONECUT1, MYOC, COBLL1, SNCA, EMX1, PPP1R16B, KIR3DL1, HSD17B1, FRS3, EMP1, ZC3H12A, GUCY2D, PLG, SMYD3,
SRI, GATA6, UPK2, KRT32, TPBG, NEUROD1, XDH, OR2H1, KCNK13, CYTH2, MYCL, CACNG3, SPATA1, LINC02854, ANP32D, COL19A1, LUZP4, SLC18A1, CDH9, RECK, DRD1, GPLD1, CEBPE, DOP1A, ALX4,
MAGEB3, HOXB1, ELOA2, TBX1, KL, KCNC4, ARMCX4, STC1, FRMPD1, NHLH1, ZIC3, PLCH1, CD44, HPGDS, OR3A1, SLC16A8, PTK7, SLC25A16, NGB, GNG13, ADCY2, B3GALT1, CD83, HTR1E, DLX4,
DYNC2I1, JRKL, NRDE2, LARP6, LIPF, KITLG, NR1I3, CRHBP, ST8SIA2, MRLN, PCDHA6, ZNF254, PLSCR2, FFAR3, CDX4, ISL1, DCAF13, INTS1, PCDH11X, H1-1, MAPK12, CDIP1, LUC7L, USP29, CBARP

Decreased expression (615):
FASTKD5 ENOPH1 ETFB WDR7 IDH1 TRAPPC3 NNT PRCP TLCD3A UBE3C BCL7B HSD17B11 PPP2R3C MRPS2 CD58 IARS2 SNX6 PROS1 DHRS7 TIMM9 STAMBP LBR HACD3 THAP11 CLTC
DCK GET1 GLOD4 SLC35F2 CDC25B KDM3A ANXA7 PGM1 B4GAT1 ANKRD17 CDK4 PCBD1 CCNA2 SLC25A13 POLR1A CASP3 EPB41L2 RUVBL1 PUF60 HDAC2 CD320 CDK6 GALE DHX29 LDHD
ATP6V0B CARMIL1 ZDHHC6 CDC20 PIP4K2B VAPA TOP2B NT5DC2 MRPL12 TXNRD1 PLK1 SLC35B1 LSM6 CSTF3 TFB1M ELAVL1 CASC3 MLEC ADO ABCB6 TATDN2 CST3 ARFIP2 CHPT1 YTHDF2
UGDH DSG2 KIF2C UTP20 PUM2 TMX1 PSMG1 CAPN7 NAP1L4 MID1IP1 MELK PPP1R8 RPIA IDE C2CD5 DOLK KDM1A LYRM1 PYCR1 CDK1 AKR7A2 BLMH TOMM70 SCCPDH BDH1
YTHDF1 CLCN3 AGMAT MRPS16 AFG3L2 ACAA1 XPO1 PGRMC1 TM9SF2 SIAH2 UBP1 DCTD TCEAL4 MGST2 HEATR3 MRPL23 TCTN1 MRPS7 MARCKSL1 RNF220 CCNB2 VAT1 CAPRIN1 STUB1 HDAC1
HNRNPR INTS3 PEBP1 IQGAP2 AAR2 SDHB NSF RBBP4 EAPP ETV4 OXA1L CTR9 RTRAF ODAM UQCC1 LAGE3 ZNF106 MEAF6 SELENOF RDH11 CHMP6 PTGES3 NIPSNAP1 CD151 MRPL3
SEC23A PARP1 MYBL2 CRYZ RFX7 GSTM2 PRMT3 SRSF9 MAPK13 SLC39A6 PXMP2 NEDD8 PUM1 CKAP5 LPGAT1 GTF2A2 SACM1L CCL18 TARBP1 YME1L1 OXSM TLR4 G3BP2 PGAM4 PMPCA
ABCE1 PLOD3 SERBP1 RAB7A BECN1 CCT7 GRSF1 ALG6 SCARB1 LARP4 SEC61A1 CCT4 G3BP1 PLOD1 CCT3 SNX17 NOP56 TOP2A LOC128031832 VAPB PLIN3 SRMS RBM14-RBM4 RRAGA STMN1
RPS6KC1 MBNL3 SMC4 COCH MEMO1 SLC30A9 ACOT9 DAG1 WDR1 LRPAP1 SRP54 ADAM10 IBTK WDR43 HNRNPF ASCC3 PDIA5 FKBP3 SOAT2 NUP43 HNRNPH2 PPID TBC1D4 HNRNPM COPB1
BST2 CASK KRT10 KDELR2 LARS2 EIF3I PCMT1 ABCF3 HMGCL NIP7 SELL MUL1 PLEKHJ1 NAE1 CHMP4B TXLNA GEMIN2 PMP2 P4HA2 CCL13 ATP6V0E2 WSB2 EMID1 USP1 RHOT1
GRAMD1B MAP3K1 TMEM33 LRRC20 REXO4 TSPAN6 ALDH18A1 TMEM9B NGLY1 TSG101 XPO6 YTHDF3 ADI1 CEBPA COPZ1 PHGDH UBE2NL LIN7C FPGS ELF2 KIF14 PYGL NUP62 TRPC4AP DNAAF2
BZW1 XPNPEP1 ZNHIT3 HSD17B10 SORD LASP1 POLDIP2 KLHL21 F13A1 ALDH9A1 JADE1 NAV2 UBB HMGA2 SUV39H1 FZD7 SEH1L NUP85 SERPINA3 ARHGAP12 GTF2H5 PTP4A2 CNDP2 POLA1 MALT1
FBXO7 MPZL1 RPL36AL EIF5 NEK9 USF2 EXTL2 SHOC2 SERPINE1 NCK2 SUPT16H GAA YRDC PKIG TMEM209 PTDSS1 CERS1 NAT10 MTA1 IL32 EIF4H MRPS35 METTL9 NOC3L COMMD3-BMI1
ITPA SEMA4D RNFT2 BCLAF1 RBL1 CRLF3 PSMA3 TSPAN3 C4BPB OSMR ASAH1 EED TTC27 ZZZ3 CTNNB1 THADA SNF8 TRMT5 TUBB2B MARCHF7 TMCO1 SDAD1 PDCD6IP EIF4E SPG21
EMC6 SPAG4 KAT8 PEX12 OTUD3 PAFAH1B3 ZBTB35 TUFM LAIR2 DHRS11 RPS29 PARG TCERG1 KRT14 JPT1 TACC3 GUF1 COG7 UBE2E1 MGA MKRN2 SMIM10L1 POLR2I MSMO1 WDCP
STK25 SEC23IP EML4 ZDHHC14 ENTPD6 RPS26 SNX5 WAPL ASXL1 SF3B3 MAP3K4 TSPAN14 MTCH2 AP1AR CMPK1 RMI1 TRIP12 EFHD2 KDSR HADHB WDR83OS POP5 PPP1CC PSME2 SNRPE
BLVRA SYNRG ATP1A4 CAB39 CEP43 FTL RPAP1 AATF ASF1B PTGDS LTF CAND1 PSMD7 PPA2 BRCA1 SLIRP IGFLR1 GCNT3 OLA1 GTPBP6 RER1 USO1 RCC1L ATP5F1A CHSY1
CIRBP EHBP1 SLC37A4 PFAS U2SURP S100A3 OAZ1 NUDC CTSH RCHY1 CENPA NECAP2 RBM15 S100B LYZ BTN3A2 PHKB POLR3K PTPN12 PHC2 ASPSCR1 COQ2 PRMT5 EIF4EBP1 MRPL58
GNPDA1 ALDH1A1 NPR2 DEPDC1 SMG5 CCDC88A CHI3L2 SFXN1 LACTB2 PAICS SCAMP4 AKAP11 BLCAP GOLGA3 PRDX1 ANP32A TMEM45A URM1 DHX15 PEF1 PLAC8 CDKN2A RNASE7 HNRNPDL EIPR1
RAI1 SACS GTF2E1 SS18L2 CEP76 IGHMBP2 ZBTB32 RNF4 NELFB SYNGR3 EIF4G1 MFAP1 SNRPF SLC1A4 CNIH1 TMEM135 UROS SMG8 HPS5 POLR2G RALB TSC22D4 LRBA RPS6KA3 USP33
APPL2 TASOR CMTM6 DAZAP1 PPP1CA ARL6IP1 CHST11 RPRD1A SLC30A10 KRT1 TRAPPC4 ZNF586 ASF1A PARP4 DDX46 KIF20B CCDC69 UBE2K NARS1 RNMT LORICRIN CTNNAL1 UBE2C TAF15 NDUFAF1
ZFR LETM1 WDR77 NAV3 TMEM106C TM9SF3 RMDN1 HACD2 CENPN GAMT ANAPC1 FXR2 NDC1 RELN DARS1 RPLP0 ZMYM4 SLC7A11 IL6ST KYAT1 MAPK6 ASXL2 GCFC2 TSPYL1 IPO7
GNAI2 TTC4 PSME1 NUBPL PRPS2 FRG1 CHUK RAN GDE1 ZNF189 WTAP GGNBP2 SLC2A8 DOLPP1 KRT17 MSX1 PNO1 AGPS DBR1 CHMP7 PRKCZ PIGH KIFAP3 GCLM GNG7
DEXI TNNC1 SLC41A3 FCER2 NUP37 DENND5A RFWD3 BCAS3 DHRS2 SNRPD2 EDF1 ORC6 SKIC8 SLF2 NLRP2B RNPEP CARM1 SHCBP1 ECHS1 ZNF556 KTN1 NABP2 SYNGR2 SNRNP25 CEP85
GATB CXCL8 RPS27 GLB1 ANAPC5 RPS15A MAD2L1 CMC2 MRFAP1L1 YWHAB COQ3 PRR7 HAT1 MORF4L2 CTSG

Gene list: CRCGN014_HEPG2_3H:N09
2,2',5,5'-tetrachlorobenzidine 40.0 um perturbation at 3 h in HEPG2 (Carcinogenome)
